Belzutifan_NCI-H2030
Homo sapiens, Harmonizome dataset Tahoe Therapeutics Tahoe 100M Perturbation Atlas

Belzutifan perturbation in NCI-H2030 cell line (Tahoe Therapeutics)

Set type: drug perturbation
Association: gene-drug perturbation associations by differential expression of gene following drug perturbation
Measurement: gene expression by RNA-seq

Increased expression (100):
- MT2A (metallothionein 2A)
- PDE4D (phosphodiesterase 4D)
- PITPNC1 (phosphatidylinositol transfer protein cytoplasmic 1)
- AKAP12 (A-kinase anchoring protein 12)
- IGFBP3 (insulin like growth factor binding protein 3)
- SAMD4A (sterile alpha motif domain containing 4A)
- VIM (vimentin)
- STC1 (stanniocalcin 1)
- FNDC3B (fibronectin type III domain containing 3B)
- EIF1 (eukaryotic translation initiation factor 1)
- GAPDH (glyceraldehyde-3-phosphate dehydrogenase)
- PLOD2 (procollagen-lysine,2-oxoglutarate 5-dioxygenase 2)
- FMNL2 (formin like 2)
- SMOC1 (SPARC related modular calcium binding 1)
- DOCK5 (dedicator of cytokinesis 5)
- KTN1 (kinectin 1)
- TM4SF1 (transmembrane 4 L six family member 1)
- FAM107B (family with sequence similarity 107 member B)
- NFAT5 (nuclear factor of activated T cells 5)
- ARHGAP26 (Rho GTPase activating protein 26)
- ATXN1 (ataxin 1)
- BASP1 (brain abundant membrane attached signal protein 1)
- DOCK4 (dedicator of cytokinesis 4)
- HLA-A (major histocompatibility complex, class I, A)
- SVIL (supervillin)
- MACF1 (microtubule actin crosslinking factor 1)
- GRAMD1B (GRAM domain containing 1B)
- GBE1 (1,4-alpha-glucan branching enzyme 1)
- PYGL (glycogen phosphorylase L)
- TPM3 (tropomyosin 3)
- TBC1D8 (TBC1 domain family member 8)
- SIPA1L1 (signal induced proliferation associated 1 like 1)
- RPS2 (ribosomal protein S2)
- HLA-B (major histocompatibility complex, class I, B)
- CCL5 (C-C motif chemokine ligand 5)
- LPP (LIM domain containing preferred translocation partner in lipoma)
- PM20D1 (peptidase M20 domain containing 1)
- UBR5 (ubiquitin protein ligase E3 component n-recognin 5)
- HIVEP2 (HIVEP zinc finger 2)
- EGFR (epidermal growth factor receptor)
- CMIP (c-Maf inducing protein)
- VPS13B (vacuolar protein sorting 13 homolog B)
- KIF5B (kinesin family member 5B)
- ERO1A (endoplasmic reticulum oxidoreductase 1 alpha)
- HSP90AB1 (heat shock protein 90 alpha family class B member 1)
- TRIO (trio Rho guanine nucleotide exchange factor)
- NIPBL (NIPBL cohesin loading factor)
- ZSWIM6 (zinc finger SWIM-type containing 6)
- HSPA8 (heat shock protein family A (Hsp70) member 8)
- WWOX (WW domain containing oxidoreductase)
- ITGA2 (integrin subunit alpha 2)
- MYOF (myoferlin)
- SERPINE2 (serpin family E member 2)
- CFLAR (CASP8 and FADD like apoptosis regulator)
- NDRG1 (N-myc downstream regulated 1)
- PHLDB2 (pleckstrin homology like domain family B member 2)
- ASAP1 (ArfGAP with SH3 domain, ankyrin repeat and PH domain 1)
- ZFHX3 (zinc finger homeobox 3)
- B2M (beta-2-microglobulin)
- EPAS1 (endothelial PAS domain protein 1)
- DYNC1H1 (dynein cytoplasmic 1 heavy chain 1)
- AGAP1 (ArfGAP with GTPase domain, ankyrin repeat and PH domain 1)
- EHBP1 (EH domain binding protein 1)
- NUMB (NUMB endocytic adaptor protein)
- GOLGB1 (golgin B1)
- BNIP3L (BCL2 interacting protein 3 like)
- USP34 (ubiquitin specific peptidase 34)
- UTRN (utrophin)
- EXT1 (exostosin glycosyltransferase 1)
- GLG1 (golgi glycoprotein 1)
- PTPRM (protein tyrosine phosphatase receptor type M)
- ACTG1 (actin gamma 1)
- AKAP13 (A-kinase anchoring protein 13)
- DST (dystonin)
- ALCAM (activated leukocyte cell adhesion molecule)
- IMMP2L (inner mitochondrial membrane peptidase subunit 2)
- SPTBN1 (spectrin beta, non-erythrocytic 1)
- P4HA1 (prolyl 4-hydroxylase subunit alpha 1)
- CSNK1A1 (casein kinase 1 alpha 1)
- NPM1 (nucleophosmin 1)
- WAC (WW domain containing adaptor with coiled-coil)
- FLNB (filamin B)
- MYO1E (myosin IE)
- SNX14 (sorting nexin 14)
- FTH1 (ferritin heavy chain 1)
- CDCP1 (CUB domain containing protein 1)
- STAT3 (signal transducer and activator of transcription 3)
- APP (amyloid beta precursor protein)
- DYNC1LI2 (dynein cytoplasmic 1 light intermediate chain 2)
- THSD4 (thrombospondin type 1 domain containing 4)
- CALM1 (calmodulin 1)
- GOLGA4 (golgin A4)
- SMAD3 (SMAD family member 3)
- MYH9 (myosin heavy chain 9)
- TEAD1 (TEA domain transcription factor 1)
- PTPRJ (protein tyrosine phosphatase receptor type J)
- NCKAP1 (NCK associated protein 1)
- NBEAL1 (neurobeachin like 1)
- NEBL (nebulette)
- ARIH1 (ariadne RBR E3 ubiquitin protein ligase 1)

Decreased expression (100):
- TXNRD1 (thioredoxin reductase 1)
- TMSB10 (thymosin beta 10)
- PABPC1 (poly(A) binding protein cytoplasmic 1)
- EGR1 (early growth response 1)
- SLC38A2 (solute carrier family 38 member 2)
- HSPA5 (heat shock protein family A (Hsp70) member 5)
- FTL (ferritin light chain)
- WDR43 (WD repeat domain 43)
- RPL35A (ribosomal protein L35a)
- RPL23 (ribosomal protein L23)
- HSP90AA1 (heat shock protein 90 alpha family class A member 1)
- YBX1 (Y-box binding protein 1)
- RHOA (ras homolog family member A)
- ROBO2 (roundabout guidance receptor 2)
- ANKRD28 (ankyrin repeat domain 28)
- PHLDA1 (pleckstrin homology like domain family A member 1)
- USP3 (ubiquitin specific peptidase 3)
- SLC7A11 (solute carrier family 7 member 11)
- HMGA1 (high mobility group AT-hook 1)
- PFN1 (profilin 1)
- HDAC9 (histone deacetylase 9)
- NQO1 (NAD(P)H quinone dehydrogenase 1)
- RPS4Y1 (ribosomal protein S4 Y-linked 1)
- IGF2 (insulin like growth factor 2)
- AK1 (adenylate kinase 1)
- POTEF (POTE ankyrin domain family member F)
- ECT2 (epithelial cell transforming 2)
- SCD (stearoyl-CoA desaturase)
- EEF1G (eukaryotic translation elongation factor 1 gamma)
- KCNQ5 (potassium voltage-gated channel subfamily Q member 5)
- NUP58 (nucleoporin 58)
- HNRNPA2B1 (heterogeneous nuclear ribonucleoprotein A2/B1)
- EIF3H (eukaryotic translation initiation factor 3 subunit H)
- CYRIB (CYFIP related Rac1 interactor B)
- RPS21 (ribosomal protein S21)
- RPS24 (ribosomal protein S24)
- CITED2 (Cbp/p300 interacting transactivator with ED-rich tail 2)
- BMPR1B (bone morphogenetic protein receptor type 1B)
- HMGB1 (high mobility group box 1)
- ATP5F1B (ATP synthase F1 subunit beta)
- EEF2 (eukaryotic translation elongation factor 2)
- MYL12B (myosin light chain 12B)
- ZNF207 (zinc finger protein 207)
- AP1G1 (adaptor related protein complex 1 subunit gamma 1)
- PRKDC (protein kinase, DNA-activated, catalytic subunit)
- CAPZA2 (capping actin protein of muscle Z-line subunit alpha 2)
- CYP1B1 (cytochrome P450 family 1 subfamily B member 1)
- VMP1 (vacuole membrane protein 1)
- ADGRG6 (adhesion G protein-coupled receptor G6)
- TFPI2 (tissue factor pathway inhibitor 2)
- FAM168A (family with sequence similarity 168 member A)
- CHN1 (chimerin 1)
- KLF6 (KLF transcription factor 6)
- KHDC4 (KH domain containing 4, pre-mRNA splicing factor)
- MORF4L1 (mortality factor 4 like 1)
- SEMA3A (semaphorin 3A)
- RPS20 (ribosomal protein S20)
- RTN4 (reticulon 4)
- LOC112694756 (uncharaterized LOC112694756)
- ADAM9 (ADAM metallopeptidase domain 9)
- RBM25 (RNA binding motif protein 25)
- PAWR (pro-apoptotic WT1 regulator)
- MTF2 (metal response element binding transcription factor 2)
- NSUN6 (NOP2/Sun RNA methyltransferase 6)
- MAP3K20 (mitogen-activated protein kinase kinase kinase 20)
- RPL34 (ribosomal protein L34)
- NCOA7 (nuclear receptor coactivator 7)
- OLA1 (Obg like ATPase 1)
- MKLN1 (muskelin 1)
- PTK2 (protein tyrosine kinase 2)
- VDAC1 (voltage dependent anion channel 1)
- NABP1 (nucleic acid binding protein 1)
- TUBB (tubulin beta class I)
- GART (phosphoribosylglycinamide formyltransferase, phosphoribosylglycinamide synthetase, phosphoribosylaminoimidazole synthetase)
- OSBPL9 (oxysterol binding protein like 9)
- PPP1R10 (protein phosphatase 1 regulatory subunit 10)
- XRCC5 (X-ray repair cross complementing 5)
- RPS23 (ribosomal protein S23)
- TFG (trafficking from ER to golgi regulator)
- ENAH (ENAH actin regulator)
- PKM (pyruvate kinase M1/2)
- ERBIN (erbb2 interacting protein)
- RPS5 (ribosomal protein S5)
- PSMD14 (proteasome 26S subunit, non-ATPase 14)
- SHC1 (SHC adaptor protein 1)
- MARCHF6 (membrane associated ring-CH-type finger 6)
- ZNF804A (zinc finger protein 804A)
- HNRNPD (heterogeneous nuclear ribonucleoprotein D)
- NOLC1 (nucleolar and coiled-body phosphoprotein 1)
- RERE (arginine-glutamic acid dipeptide repeats)
- TMED10 (transmembrane p24 trafficking protein 10)
- RHEB (Ras homolog, mTORC1 binding)
- YTHDF3 (YTH N6-methyladenosine RNA binding protein F3)
- TMEM87A (transmembrane protein 87A)
- SEMA3C (semaphorin 3C)
- TMEM123 (transmembrane protein 123)
- RPS15 (ribosomal protein S15)
- MDN1 (midasin AAA ATPase 1)
- LRPPRC (leucine rich pentatricopeptide repeat containing)
- CXCL8 (C-X-C motif chemokine ligand 8)
